Organism: Homo sapiens
Source: Enrichr library L1000 Kinase and GPCR Perturbations
Set type: genes differentially expressed after knockdown, knockout, mutation or overexpression of the named gene
Resource: https://clue.io/

Up-regulated or higher (300):
AAR2, ABCB8, ABITRAM, ADAM15, ADAMTSL4, ADGRB1, ADGRE3, ADH5, ADSL, AKAP13, AKAP17A, ANGPT4, ANGPTL7, ANKRD1, ANKRD40, AP3B1, ARHGEF10L, ARL3, ARMH3, ARPC3, ASMTL-AS1, ATF5, ATP9B, BFAR, BRCC3,
BTN2A1, C22orf31, CACYBP, CAMKK2, CASP6, CCDC40, CCDC57, CCDC70, CCDC85B, CCHCR1, CCZ1, CD63, CDO1, CELF1, CENPM, CEP192, CEP350, CFAP46, CFH, CKAP4, CLEC2D, COMMD8, COQ7, CPAP, CPM,
CROCC, CSTPP1, CUL2, CWF19L1, CYBC1, CYC1, DDX51, DEF6, DGKG, DLEC1, DLX4, DUT, DUX4L8, EFHC2, EIF2S2, EIF4B, ELOA, EML3, EXOC5, FAM120C, FAM124B, FAM20B, FARS2, FH, FOLH1,
FSCN2, GABRA6, GART, GBF1, GDI2, GFRA3, GHITM, GHR, GLE1, GMEB1, GNPTAB, GSK3A, GSTCD, GTF2E2, GTF2H1, GUF1, GYG1, H3C6, HBQ1, HDAC6, HIF3A, HLA-DRB4, HMGCS1, HNF1B, HNRNPM,
HOXA5, HOXA7, HPS6, HSPA12A, ICAM3, IDUA, IFT20, IFT27, IKBKG, INCENP, INPP4A, INTS7, ITPK1, IVD, KANSL3, KBTBD4, KCNA10, KCNQ4, KIF25, KLHL29, KLRC3, KNOP1, KRT33A, KRT8P12, KSR1,
LDHA, LIAS, LIN7A, LOC100130741, LOC79999, LRP2BP, LTK, LYPLA2P1, MAP2K5, METTL5, MID1IP1, MKKS, MLLT10, MOCS3, MPL, MPST, MRM1, MRPL16, MRPS11, MRPS7, MSH3, MTNR1A, MTUS1, MTUS2, MUC6,
MVK, MZF1, NARS1, NCF4, NDUFA2, NOC4L, NOP14-AS1, NPM3, NT5DC2, NUCKS1, NUDT6, ODC1, ONECUT1, OPRL1, OR10C1, OSGIN2, OSM, PAK4, PCNX2, PDCD1, PDCD6, PDE6G, PHB1, PHEX, PHF14,
PIH1D1, PIWIL2, PKLR, PLA2G2E, PLCE1, PLXNA2, POLDIP3, POU2F1, PPP1CC, PPRC1, PSMA5, PSMD12, PTCD3, PTGES2, PTMS, PTPRN2, PURA, PXMP2, QTGAL, RAB40B, RASSF4, RBL2, RBM12B, RBM19, RBM3,
RBM39, RFC4, RFX2, RINT1, RP2, RPL11, RPL23A, RPL38, RPL41, RPL6, RPLP2, RPS16, RPS23, RPS7, RPS9, RRP12, RRP15, RTN1, S1PR2, SCIN, SCO2, SDHC, SEPTIN6, SEPTIN9, SERHL2,
SFI1, SH2B1, SHBG, SHH, SIRT3, SLC22A7, SLC24A1, SLC25A10, SLC27A5, SLC35A5, SLC4A5, SLC6A11, SMIM7, SMYD3, SNRPA1, SREBF1, SREBF2, SRP19, SRRM1, SRSF1, SRSF10, SRSF5, SSX1, SULT1E1, SUN1,
SUZ12P1, SYMPK, TBXT, THAP1, TIMM17A, TKFC, TNS2, TRAPPC9, TRAV8-3, TRIO, TRPM3, TTC27, TTLL12, TTLL5, TTLL7, TWNK, TXNIP, U2AF1, U2AF2, UCHL5, UQCRC2, URB1, USP47, USP48, UTY,
VAV2, VDAC3, VIPAS39, VPS35, VRK2, WDR18, WDR3, WRN, XKR8, XPNPEP3, YES1, ZBTB40, ZC3H15, ZCCHC4, ZFAND6, ZFHX2, ZFP36L1, ZNF136, ZNF14, ZNF205-AS1, ZNF408, ZNF518A, ZNF528, ZNF770, ZNRF4

Down-regulated or lower (300):
ABI2, ACADL, ACADVL, ACAP2, ACD, ACE, ACP5, ACRV1, ADAM2, ADAM20, ADAM23, ADAT1, ADCY10, AGFG2, AKAP5, AKIRIN2-AS1, ALKBH4, AMPD2, AMPD3, ANKS1B, ANXA1, ANXA11, ANXA2, AQP2, ARAP1,
ARID5A, ARMCX2, ARSJ, ATG4B, ATP8B2, ATXN2L, B4GALNT1, BAG6, BBS1, BCAP29, BMP6, BORCS8, BPY2, C13ORF41, C1orf159, CABP5, CACTIN, CALCRL, CAMSAP2, CARD9, CAV1, CBL, CBLB, CBX7, CCDC93,
CCN2, CCT5, CD47, CDK5, CELSR2, CEMP1, CERS4, CLEC4M, CLN3, CNTNAP2, CNTNAP3B, COL18A1, COLQ, CORO7, CPA4, CRY2, CRYGC, CSNK2B, CTRL, DDX47, DENND1A, DIPK1A, DKK4, DLG4, DLK2,
DNAJB5, DOCK5, DOHH, DPYSL4, DSTYK, DUS4L, EDNRB, EEF1A2, EI24, ELF4, ENDOU, ENSA, ENTPD2, ENTPD7, ESRRB, ETS1, ETV5, EXD3, EXT1, FABP2, FAM66D, FGD1, FIS1, FKRP, FLT3LG,
FOXB1, FOXE3, FTH1P5, GDAP1L1, GDI1, GJA1, GLI1, GNAS, GOLT1B, GP1BB, GP6, GPATCH3, GPR45, GSTM3, H2BC11, H2BC6, HERC2P3, HIC1, HK2, HLA-B, HLA-C, HTR7P1, ICA1, ICAM1, IDH1,
IFT22, IGF2R, IKZF3, IL3RA, INSRR, ITSN2, JAK2, KCMF1, KCNQ1DN, KIR2DL5A, KLF3, KLHL7, KLRD1, KRT37, KRT81, LIM2, LOXL2, LRFN3, LRRC42, LRRC8B, LTB, MATK, MBL1P, MBOAT7, MEPE,
MET, MGAT5, MNX1, MTCL2, MTHFR, MYL9, NABP1, NAGPA, NCAN, NDST2, NDUFA9, NECTIN1, NECTIN2, NEU2, NPBWR2, NPHS1, NPHS2, NPTX2, NRIP1, NRP1, NRP2, NTRK2, NTSR1, ODF1, OSBPL10,
P3H1, P4HA1, PAIP2B, PAOX, PDZRN3, PEG10, PEX13, PEX19, PFN1, PHAF1, PHLDA1, PICK1, PIGQ, PIN4, PLAAT1, PLK3, PLXNB3, PNPLA2, POFUT2, POGLUT1, POLH, POU6F1, PPIB, PRRC2B, PSD,
PTPN14, PTPN21, PTPN9, PTPRA, PTPRJ, PXMP4, PXN, QKI, RAD51AP1, RAX, RBM48, RCE1, RECQL5, RFPL2, RGCC, RND3, RNF32, RNPEPL1, RPN1, RRAGB, RSF1, RXRB, S100A6, S100G, SAP130,
SC5D, SCGB1D2, SCGB2A1, SCMH1, SDC1, SDHA, SEC22A, SERGEF, SESN1, SFT2D2, SH3GL1, SH3GLB1, SKIL, SLC12A4, SLC18A1, SLC23A2, SLC35F6, SLC38A1, SLC49A3, SLC52A2, SLC7A5, SLIT3, SMARCD1, SMG6, SNPH,
SORBS1, SP100, SPRED2, SPTBN2, SRP14, SSTR2, ST8SIA3, STOML2, STX4, SUPT7L, SYT5, TBL2, TCP10L3, TGIF2, TIMP1, TMEM74B, TMEM8B, TMPRSS11D, TNFRSF21, TNIP3, TOP3A, TP53AIP1, TP63, TRAFD1, TRBV10-2,
TRIM21, TRMT61B, TSC2, TTC33, TTC39A, UBA6, UBE2G1, UBQLN3, UNC93A, VAX2, VEGFD, VPS39, WNT8B, XPO4, ZCCHC14, ZNF112, ZNF205, ZNF212, ZNF250, ZNF35, ZNF586, ZNF613, ZNF79, ZSWIM8, ZYX

Set: GPRC6A knockdown 96h A549
